# CPC014 VCAP 6H-BRD-K70161581-10.0

Organism: Homo sapiens
Source: Enrichr library LINCS L1000 Chem Pert
Set type: genes differentially expressed after treatment with a drug or compound
Resource: https://clue.io/

Up-regulated or higher (65):
- GP6 (glycoprotein VI platelet)
- CENPC (centromere protein C)
- SPAG7 (sperm associated antigen 7)
- ASRGL1 (asparaginase and isoaspartyl peptidase 1)
- SLC2A6 (solute carrier family 2 member 6)
- GHR (growth hormone receptor)
- ALMS1 (ALMS1 centrosome and basal body associated protein)
- ISOC1 (isochorismatase domain containing 1)
- EFCAB11 (EF-hand calcium binding domain 11)
- CRK (CRK proto-oncogene, adaptor protein)
- DYNC2LI1 (dynein cytoplasmic 2 light intermediate chain 1)
- RPL39L (ribosomal protein L39 like)
- JMJD7 (jumonji domain containing 7)
- BAHD1 (bromo adjacent homology domain containing 1)
- MELK (maternal embryonic leucine zipper kinase)
- TCP11L1 (t-complex 11 like 1)
- DVL1 (dishevelled segment polarity protein 1)
- EPS8L2 (EPS8 signaling adaptor L2)
- KLHL21 (kelch like family member 21)
- DICER1 (dicer 1, ribonuclease III)
- AKAP8L (A-kinase anchoring protein 8 like)
- MEST (mesoderm specific transcript)
- HSP90B1 (heat shock protein 90 beta family member 1)
- GRN (granulin precursor)
- ATG4B (autophagy related 4B cysteine peptidase)
- FNBP1 (formin binding protein 1)
- EPAS1 (endothelial PAS domain protein 1)
- AASS (aminoadipate-semialdehyde synthase)
- DFFB (DNA fragmentation factor subunit beta)
- GRK6 (G protein-coupled receptor kinase 6)
- ADGRB1 (adhesion G protein-coupled receptor B1)
- PHGDH (phosphoglycerate dehydrogenase)
- HTR3A (5-hydroxytryptamine receptor 3A)
- ERAL1 (Era like 12S mitochondrial rRNA chaperone 1)
- RRP8 (ribosomal RNA processing 8)
- CGREF1 (cell growth regulator with EF-hand domain 1)
- BSPRY (B-box and SPRY domain containing)
- FBXO9 (F-box protein 9)
- SIRT3 (sirtuin 3)
- ZC3H7B (zinc finger CCCH-type containing 7B)
- C2CD5 (C2 calcium dependent domain containing 5)
- TLCD3A (TLC domain containing 3A)
- FAIM (Fas apoptotic inhibitory molecule)
- ACVR1 (activin A receptor type 1)
- JUN (Jun proto-oncogene, AP-1 transcription factor subunit)
- HSPH1 (heat shock protein family H (Hsp110) member 1)
- COL11A2 (collagen type XI alpha 2 chain)
- EML3 (EMAP like 3)
- EDDM3B (epididymal protein 3B)
- NREP (neuronal regeneration related protein)
- APC2 (APC regulator of Wnt signaling pathway 2)
- HNRNPA3 (heterogeneous nuclear ribonucleoprotein A3)
- EIF1AX (eukaryotic translation initiation factor 1A X-linked)
- H2BC8 (H2B clustered histone 8)
- UBE3B (ubiquitin protein ligase E3B)
- IGFBP1 (insulin like growth factor binding protein 1)
- RAP1GAP (RAP1 GTPase activating protein)
- PLCE1 (phospholipase C epsilon 1)
- ABCA4 (ATP binding cassette subfamily A member 4)
- ZNF586 (zinc finger protein 586)
- TANK (TRAF family member associated NFKB activator)
- STIMATE (STIM activating enhancer)
- NKAPD1 (NKAP domain containing 1)
- DCAF11 (DDB1 and CUL4 associated factor 11)
- ADH5 (alcohol dehydrogenase 5 (class III), chi polypeptide)

Down-regulated or lower (34):
ABAT ADAMTS7 ADRA1A APOC4 ARHGAP28 ASB4 CALU CHIC2 DLEC1 EED EGFR GLP2R HSPA13 IFNA14 IL16 IMPDH1 IPO7 JADE2 KCNK7 KRT10 LYRM1 MAGOHB NUS1P3 ODR4 OXCT1
P4HA2 PLEKHH3 PSME2 QTGAL RASGRF1 RECK SMNDC1 TAFAZZIN ZNF451
